Organism: Homo sapiens
Source: Harmonizome dataset NIBR DRUG-seq U2OS MoA Box Gene Expression Profiles (part 1 of 2)
Set type: drug perturbation
Association: gene-drug perturbation associations by differential expression of gene following drug perturbation
Measurement: gene expression by RNA-seq

Increased expression (1549):
RPLP1, TMSB10, RPLP2, RPL12, YBX1, GNAS, RPLP0, SERF2, COTL1, TMA7, TAGLN, OST4, RPS12, RPS21, SH3BGRL3, EGR4, SELENOW, NBEAL1, PFN1, FTH1, NME1-NME2, OAZ1, RPS2, MDK, RPS20,
COX8A, COX6B1, CTSB, ELOB, SPARC, ATP5F1E, FTL, GUK1, RPSA, PGK1, PSMD2, FKBP1A, PPP1R14B, TUBA1B, GPX1, MZT2B, TIMP1, LSM4, UQCRQ, RPL35, UBA52, HLA-B, TSPO, IRAK1, P4HB,
CD81, RPS11, NDUFAF8, MTCH1, DDOST, ATOX1, NENF, CD63, CST3, PDIA6, EIF4G2, S100A10, NPC2, TMED9, LY6E, CD151, RANBP1, ARC, SLC25A39, BRK1, CHCHD2, RPL38, SFTPA2, PEBP1, EIF3C,
S100A6, GAPDH, ECHS1, AP2M1, CLU, POTEF, COX6A1, ARPC1B, GPX4, TFDP1, MZT2A, HLA-C, PIGT, LARP6, MDH2, CIAO2B, UBL5, TXNL4A, HCFC1R1, OCIAD2, C19orf33, AKR1B1, CSDE1, POLR2L, RPS28,
PPIB, TPI1, S100A9, TEX261, NDUFB2, RPS19, ITGB5, PEA15, NEDD8, TMBIM6, SELENOH, MYL9, TMEM219, NME2, C12orf75, B2M, SNF8, TGM2, TAGLN2, TMED10, SERPINE1, TMEM147, BCAP31, LIMK2, CDK4,
HLA-A, TUBA1A, EMC10, ATP5PF, VTI1B, UQCR11, CALR, GSTP1, MT2A, UQCR10, FN1, LMAN2, PRELID1, BLOC1S1, GADD45B, EI24, COXFA4, BEST1, XAGE1A, BOLA3, POLR2I, COX6C, PCBP2, FSTL1, MYL12B,
CCNI, QSOX1, S100A2, PLOD1, HINT1, RHOA, RPN2, CDK2AP1, RPL27A, ATP5F1B, ARPC2, TXNDC5, IER3, CD99, APRT, RPS29, NUTF2, BIRC5, ATP5MC1, SRMS, PABPC1, NME4, TLE5, RPL41, RPL9,
S100A11, TYMS, CYB5R3, GPAA1, SRP14, ANXA2, ARPC4-TTLL3, PABPC4, TAF10, HRNR, FLII, RNF103-CHMP3, PPDPF, SSR4, PRDX1, RPS24, SMDT1, ATP5MG, ENO1, HSBP1, JTB, PRDX5, CAPN2, APLP2, NDUFB9,
DNPEP, C5orf46, MBOAT7, PHPT1, BUD23, ATRAID, SELENOM, RPL36, IER2, BCL7C, PYCR1, MPRIP, TMED4, LAMP1, FAU, RPL22, PEPD, NBDY, BAG1, COX7C, ATP5MF, TMED3, ERGIC3, DBI, COL4A2,
CANX, DGUOK, FKBP1C, BSG, NT5DC2, COX7A2, IDS, TOMM7, FXYD5, COX4I1, CSNK2B, PARK7, PCBD1, ARF5, ANXA5, C12orf57, METRN, SOD1, PFDN5, TXN2, TMEM106C, RPN1, NDUFA3, MYL6B, CSRP1,
RPS10, PRDX2, TADA3, DMKN, MYDGF, CAPZB, CALU, KCNMA1, TPGS2, RPS15, DCTN3, COMMD1, LSM5, DRAP1, ROMO1, RNF7, PDCD5, TBCB, PPT1, AHCY, SDC4, SPCS3, PPIA, RPS9, ITGAE,
CSKMT, PRDX3, MGAT4B, XRCC6, TRMT112, TMEM54, GNAI2, VOPP1, COMT, OSTC, C1QL1, VPS72, ERP29, RNASEH2A, LSM7, RPL37, APMAP, LOC112694756, RPL39, SIGLEC15, PHLDA2, MGST3, CTSA, PDIA3, TXNDC17,
SVIP, GTF3A, CD320, PRDX4, CYB5A, CALM1, LRPAP1, B4GALT2, CTSC, COX5B, NDUFB8, UQCRH, DDTL, BEX2, TPM2, HSP90AA1, PSMB4, GNB1, NDUFAF3, KDELR2, ANAPC16, POMGNT1, EVA1A, FOS, CD59,
CDC42, VGF, TSPAN4, RPL27, CLIC1, ATP6V0B, CYTL1, APH1A, TK1, C1orf122, MMP9, KRT81, IFITM3, VSTM1, CFH, MYH9, NDUFA11, ATP6AP1, COX5A, CSAG3, VIM, THY1, ANAPC11, RPS3A, HEXA,
RAD23A, MPV17, RPS19BP1, TOMM5, CSF3, ATP5ME, DCXR, FAAP20, PAGE2B, IGFBP6, COMMD6, ENSA, PGRMC1, DKK3, RPS27A, SUMO2, ELOC, MXRA7, TMEM98, PLOD3, MRPL33, LAPTM4B, PRMT1, NDUFA2, CTTN,
FUNDC2, SLC25A37, RNASEK, GRN, NELFCD, HDAC3, RCN1, SLC75A1, C8orf33, BAG6, VMA21, TUSC2, MCFD2, TFRC, FLNA, NAXE, NDUFS5, EIF3I, PFDN2, RPL32, TMEM134, MCRIP1, TMEM230, NUPR1, STMP1,
MLEC, KIFC3, OLA1, ACADVL, NME1, POLR2E, ADIPOR1, DGCR6L, UBE2E3, NTAN1, LGALS3BP, GLO1, AHCYL1, PTPRF, FBLN1, COPS9, ITGA3, SSR2, ATP6V1G1, CAMTA1, SUN3, COX7A2L, AP1M2, IFI27L2, CYCS,
MRPS15, ITGB1BP1, HDAC1, EID3, ACO2, NDUFA7, ABHD14B, TMX2, BUD31, COX17, RBM3, EGR1, ZFP36, MRPL52, LTAP1, VEGFB, SRPX, TUFM, MYL6, NDUFB11, CNPY2, CDC37, CNIH1, PTMS, ATP1A4,
STK25, RPS17, WSB2, CIB2, RNF11, EGFL7, PSMA7, DCTD, GNB2, PCNP, DYNLRB1, PAPOLA, CALM3, SEC61B, ARPC1A, CYB5D2, EFHD2, SEPTIN2, TMSB4X, MAP1LC3B, CYFIP1, MICOS10, FBXW5, TMEM14B, ARL2,
KDELR1, GHITM, C11orf96, TMEM14C, DNPH1, USB1, DUSP2, SDHB, MMP3, ATPAF1, POLE4, OS9, LAMC2, YWHAQ, LINC02762, RNPEP, SLC25A21, POLR2G, CCDC124, FIBP, TMEM160, RPL36A-HNRNPH2, GNPDA1, FUOM, RHOB,
GPC1, DEF8, METTL26, CORO7-PAM16, HEBP2, CHPF, SKP1, MCUR1, SLC39A1, ITM2B, NDUFA13, ITPA, FIBCD1, CRTAP, G6PC3, HNRNPUL1, SERPINE2, IGFBP7, NDUFAB1, FAM177A1, HYOU1, NOP10, IL32, TUSC3, NAA38,
TMEM179B, SCARA3, NOMO2, AXL, MFGE8, MORF4L1, PSME2, EIF3K, EMC1, COL6A1, TINAGL1, ZNHIT1, COPS6, PCSK7, PAGE2, CENPX, SNRPD2, HDLBP, BANF1, JMJD8, EDARADD, SELENON, EIF5AL1, ICMT, TPM4,
TRAF7, PLP2, COPE, RPL31, CMPK1, PPIC, AGPAT1, EEF1B2, ZCRB1, PTPRN, NCS1, COPS7A, ERCC1, WDR45, MAPKAP1, SLC2A4RG, UBE2F, ZNF224, HAPLN1, P3H4, TMEM109, PTTG1IP, ETHE1, SDC1, GALNS,
CKS1B, MFAP5, ACOT7, HDGF, TMEM9, UQCRC1, ECH1, SLC41A3, COPZ1, CERS2, BORCS7, CD9, TNNT1, SURF1, AKT1, CPNE2, BAD, CETN2, PPP2R5C, MTHFD2L, NHP2, PSMB3, ATP6V0E1, DPM3, GALNT2,
LAGE3, ATRX, ASAH1, RPS23, P4HA2, ATP6V1F, COL4A1, IFRD2, SOD2, NDUFV1, MIEN1, HIKESHI, RFLNB, TSPAN31, ARF3, CAPNS1, TMEM59, PTDSS1, KLK6, MMP2, PSME1, RAB1B, ZDHHC2, GGH, PHF19,
NUCB1, CAP1, BOLA2B, PDIA4, MSANTD3, ANAPC15, NDUFA10, UHMK1, KRT7, CKB, CIB1, PCSK1N, TRAPPC2L, LMAN2L, GNS, TBC1D9B, SCPEP1, RPL8, AP3S1, SLC35B1, S100A13, ASPH, CENPN, SEPTIN11, PXDN,
DESI2, ETFB, IER3IP1, CAVIN1, PARVA, ANXA1, NDUFA6, NDUFB7, RPS6KA4, FBXO17, TRAM1, PDAP1, APP, TGOLN2, CYB5R1, GPNMB, GAA, MFAP2, RCAN2, TMX1, CLEC11A, CMTM3, SUPT5H, RAN, PCLO,
NPTX2, TALDO1, COPZ2, TMEM123, TMEM14A, GANAB, SPANXB1, COX7B, CD164, BACE2, RPS27, PDZD11, POLR2J, ACTR1B, SNX3, AKT2, APEH, TIMCC, BID, ARPP19, AKR7A2, FGF1, ETFA, LRRC75A, SRFBP1,
MOSPD3, CRTC3, REEP5, RNF141, AGBL5, DGKZ, PRKCSH, NDUFS6, SERPINA1, PRPF8, SAE1, PSMD8, RAB13, UBXN6, SEPHS1, GET3, VDAC1, UPK3BL1, PLAUR, ATP5IF1, CTSL, TNNI3, LAMP2, LAMTOR1, KISS1,
IL13RA1, NDUFA1, TCP1, MFF, CMTM6, TMEM141, FOXM1, NDUFA12, ITCH, UROD, AK5, CAPZA1, WTIP, PRCP, RPL30, MAD2L2, SCARB1, ORMDL1, B4GALT7, THOC7, DNAJC25-GNG10, PPP2R1A, GPR137, CA9, GDE1,
ZBED11, MRPL24, PRAF2, MAZ, GTF3C6, GSTM3, SEC61A1, SDF4, TBCD, CHID1, UQCRHL, LEPROT, CYSTM1, IPO4, HRAS, TAX1BP3, SERPING1, CREG1, ARLN, LAMTOR5, CD44, ERO1A, FKBP3, DHCR24, HAPLN3,
UFD1, LRP10, VAT1, FUCA2, EMD, TSR3, LGMN, TAPBP, PON2, NCLN, A2M, CALB2, NPRL3, ERGIC1, FAM43A, POFUT1, PORCN, GATAD2A, LAMTOR2, WDR1, HBA1, NDUFB4, EMC3, WWC3, PAXX,
AMZ2, TMED2, ARF4, TOMM34, FPGS, CRABP2, TAF1D, MYO5B, LRRC37B, NABP2, RWDD1, UBXN11, ATP5PD, UBE2D4, SDHD, CENPS-CORT, NOMO1, TMEM256, MAP3K13, HNRNPC, COLGALT1, RPL3, NDUFB1, EPB41L2, ANTXR1,
TMEM126B, BTN3A3, HSP90B1, TFE3, RHOC, SAMD4B, CAV1, CERCAM, LSM2, MRPL11, ABHD14A-ACY1, CIZ1, GM2A, MYL2, NSD2, CPSF1, RTN4, KCNJ3, MELTF, SERINC3, PPT2, CADM4, TM7SF3, DNAJC4, GTPBP6,
BMP1, EIF4EBP1, MRPS16, ADAM9, COPRS, PEX19, YIF1B, SOAT1, APLP1, SERF1A, FURIN, DSTN, NPPB, DUS1L, METTL9, DPP7, WDR45B, MYL7, SH3BGRL, POLD2, CAMK2N1, TMCO1, STX10, SGCB, FSTL3,
EDIL3, ITGB1, TMX3, FAH, THBS1, CTSZ, RAB31, FGFR1OP2, LOXL2, RPIA, PIEZO1, CBX7, TRAP1, TMEM38B, GNG12, TMEM258, STYX, TRNP1, OGFRL1, PSMC3, MFSD2B, SFXN3, HIGD1A, CDH13, KCNH8,
LIMS1, PXMP2, CLNS1A, GOLM1, FKBP9, FOSB, ACO1, NUDT1, SLIRP, PNPO, COPA, PRMT2, YBX3, TPD52, PTPN11, CRELD1, CDC50A, SEZ6L2, LAMC1, VKORC1, SPCS1, KIAA1191, NQO1, RRAD, TWSG1,
CSTB, GNPTG, PAM16, MSRB3, ABHD12, ATAD3A, AEBP1, AOX1, NPTN, CTSV, ATP5F1C, TWF1, CRELD2, TMEM255B, SPOCD1, EXT2, OCIAD1, NCSTN, GDI1, SBSN, SIGMAR1, GSR, PROCR, TIMP2, CCDC3,
CD40, SSR1, VAMP7, PI3, HPS1, NDUFB3, GLTP, AK1, TNNC1, TOR1B, POLR2C, ALCAM, PARP6, IFITM2, RPL23A, PKIG, TAFA5, PKM, DHFR, GRID1, ATP6AP2, PTGFRN, XAGE5, MCUB, ERLIN1,
XPNPEP1, RSL24D1, TPM3, MSN, RPS5, MRPL48, EFEMP2, ITGAV, SHC1, PNKD, NUS1, POLR2F, SRD5A1, RAI14, SSRP1, MAPK9, MXRA8, SNX17, HMGN1, PASD1, URM1, LIN7C, LDHB, FKBP10, RHBDD2,
PAEP, TKT, BEX3, DRG2, DAZAP1, CD55, CNN3, RSU1, BCAT1, RPL14, GRHL1, SRGN, LMNB2, SRP9, WDR83OS, ST13, DNAJC10, GLB1, LTBP4, PIH1D1, GLYAT, DPAGT1, ANXA11, DPM2, COX20,
PFKL, TMEM43, HLA-E, BIN1, CKLF, IGFBP4, LSM3, LOXL1, PCOLCE, CUTA, DAZAP2, FBN2, COL8A1, EFEMP1, ZNF664, SEM1, RNASE1, UFC1, COA1, RAD23B, C6orf15, C6orf132, PSMC3IP, LYPLA1, KLHL5,
LAPTM5, TIMM17B, CHD3, PTK2, MZT1, TKFC, HIGD2A, VBP1, MAGEA4, DPP9, ATG12, DDB1, BTBD1, KDM5B, NIN, PIGS, HDGFL3, CDH4, RHOBTB3, DISP3, ZFAND2A, MTHFD1L, GGCT, ICA1L, NCAPG,
CAV2, DPY19L1, RFNG, COL6A2, DYNLT1, CCZ1B, RAI1, RBX1, ISCU, ECM1, FAM120A, ALPL, SUCLG2, CKAP4, LAPTM4A, NT5C3A, SARAF, RNASEH2C, NUCB2, SMPD4, SYCP2, MT1H, ALDH2, YIPF2, CAMK2N2,
DCTN2, CNPY3, NFASC, PLAC9, CHPT1, HPCAL1, SUMF2, RPL26L1, SIKE1, AP1B1, COBLL1, SEC23A, TMED5, QDPR, TOX4, IFT52, SF3B6, FARP1, CCNG1, ZNF358, MYH16, NSMF, COPS8, UGDH, LGALS3,
STUB1, PARVB, UQCRB, WBP1, SYNGR1, PTN, CDK16, LETMD1, PCYOX1, HAGH, SLC35D2, FLOT1, SNRPN, DHPS, UBAC1, ST6GALNAC6, OXCT1, NEK6, ERGIC2, MIF4GD, CIAO2A, SERPINH1, MRPL23, SNTA1, PTK7,
PLBD2, GTF2A2, MYL12A, SNRNP200, MORN2, FXYD6-FXYD2, PLAAT1, CPA4, PLCB1, GABARAP, TSPAN6, OSBP2, SAMD1, DNAAF5, NMRK1, SPANXA1, ACTN1, USF2, MAGT1, NUP188, PLS1, SNX6, SMYD2, SCARB2, LRRFIP1,
SLC12A5, IGSF8, SETD9, CD276, PARP1, P3H3, PDZD2, SNX24, KRT14, GUSB, CDH2, ABHD15, CTSD, GABARAPL2, WIZ, ERLIN2, RFTN1, OLFML3, ANKRD44, HBA2, TSPAN13, GINM1, HADHB, HYPK, PEX13,
RPS6KB2, PCGF5, GDF9, EXOSC5, HDDC2, MYADM, GAMT, CHGA, MIS18A, MARVELD1, GPX3, OAF, LRP3, SYNJ2, RPL17-C18orf32, PYCR2, MGST1, MLF1, MAP1LC3B2, TXNRD2, PNPLA4, EMP3, PDE10A, EIF2D, NCK2,
ZDHHC4, MYCBP, MIA, MAN2A2, FGFR1, ADI1, FKBP14, TRIM58, ATP6V1C2, UROS, ACTN4, RAMP3, KIF1C, SLC38A1, MGLL, STAB1, MAPK3, PGAM4, NDUFB6, SERINC2, CUX1, RPL7, NAPSA, GLIPR1, EMB,
TMEM245, LAMB1, SEC61G, BCAM, BECN1, PITRM1, SORT1, CCNB1IP1, HIBADH, C22orf39, LSP1, MSRB2, SUGCT, OPTN, TGFB1, PSME3, CNRIP1, SNAP23, C3, UXS1, ALDH7A1, CHLSN, NFE2L1, REX1BD, SLC39A4,
ANKS1B, LOX, MRPS10, ANKH, RMDN1, ZNF185, PABPC3, UCP2, ADPGK, SLC9D1, BOD1L1, NDUFC2, PACS2, PYURF, LAMA1, LYRM4, TMEM167A, FLNC, SMYD3, C19orf53, HINT3, MYCBP2, MICA, NDUFC1, SLC6A8,
HINT2, MAP3K20, EIF3H, FAM162A, TRAPPC1, ERG28, CEBPZOS, PFKM, ECI2, TRAPPC10, TBC1D5, CCNY, KHSRP, C11orf91, NDUFS3, RPL26, TMEM158, CHMP5, SKA2, ALDH18A1, COL12A1, P4HA1, CLSTN1, MBTPS1, ARHGDIB,
ANXA7, TYW3, POFUT2, TPST2, SH3KBP1, ATP1B2, ATP6V1E1, SPTAN1, BCAP29, SLC35A3, ABHD14A, PTP4A2, RBBP8, C6orf52, UBAC2, RTL8C, SPATA20, FCMR, UNK, RBMS2, SLC30A5, CLPTM1, SMG5, PLEKHA1, DNASE1L1,
TSLIG1, RRAS, RUVBL1, MMP10, TSR2, SNX22, SLC4A2, LDOC1, SNRPF, NOAZFP, SAA2, RNF130, MMAB, ANKRD10, TATDN1, ANXA4, LMAN1, RNLS, SPAG1, ITPR3, CEP19, WNT3A, PTPRG, SFXN1, GRK6,
FLOT2, HPSE, COL22A1, SREBF2, MICOS13, LAP3, HBS1L, STAC, TMEM132A, UNC93B1, SLC39A8, RYK, TTL, ANXA3, PERP, QTMAN, FBLN5, DNASE2, CADM1, DYNC1H1, TMEM254, NNT, TTYH2, TSEN15, ARMC10,
RFK, BAX, RPS25, EPCAM, NUDCD2, PTPRK, RBP1, HOMER2, AOPEP, RIDA, RAP1A, PODXL2, ACY1, GPN3, IKBIP, FAM177B, GABRA5, PDPN, KHDC1L, LHPP, MTPN, PI4KA, NDUFA5, TNFAIP8L2-SCNM1, MAGED2,
MRPL51, TNF, PCNX3, NEGR1, SOCS3, ZNF117, C15orf40, PLD3, B3GALNT2, DCLK1, IFT57, SNRPC, TAF6, SLC6A4, SSR3, MDFIC, STOM, SLC44A1, CRIM1, SNU13, MFSD1, GADD45GIP1, NDUFS8, GNG4, SOCS1,
CD109, CRIP2, OGFOD3, CTSF, CPE, ULBP2, NLK, CNN2, C11orf24, TCTA, ACAA2, PIGK, FBXO9, COL13A1, SUMF1, GALNT15, DNAL1, PHACTR2, TAS2R14, PECR, NSMAF, COQ4, LPXN, RCN3, MRPL42,
CTNNAL1, IFITM1, HMGA1, ADM, EVL, ANOS1, FGFR4, AP1S3, EIF2AK1, DDAH1, CFAP58, PLOD2, CHORDC1, JUND, NEK7, AP1S2, SRPRA, ABI2, NT5C3B, PPM1N, HTRA1, CD68, CYB561A3, ZNF428, PGM2,
IPO5, RPA3, DCTN1, BOD1, THAP12, COMMD8, SH3GLB2, PREX1, RET, PCID2, EPB41L1, EDEM1, PLGRKT, CKLF-CMTM1, MESD, SSTR2, MECR, SLIT2, CLTB, MTCH2, TRPM2, ENG, CREM, B3GLCT, LAMB3,
STYXL1, LSR, WASHC3, EXOC7, MTMR2, DOCK5, TSPAN3, MIMS2, KLRC3, EBPL, PEMT, C1QBP, MGAT5B, PPP6R2, IL17B, ETV5, SGCE, SEL1L3, SYP, PLAU, CHCHD5, SIDT2, SLC25A5, MTURN

Decreased expression (3408):
POP7 HSPA8 ATG101 DHRS2 DNAJA1 MAP7D1 MRPS18B DNAJB1 PRAME SAFB MRPS26 SMIM12 UBC PHLDA3 FADD METRNL MRPL14 ZNF581 MEPCE ABCF3 KEAP1 FEN1 TMEM115 UBE2C MRPL49
REXO2 SAC3D1 CANT1 MRFAP1 RNPS1 PMEPA1 EIF4A3 TACC3 OXLD1 RPL7A TUBB4B MRPS2 GRWD1 MCM3 NNMT MID1IP1 PLEKHG3 SUV39H1 SNRPA HDGFL2 MRPS34 GTF3C5 MRPL34 SPPL2A CYREN
RPP25L PCBP1 MARCKSL1 ID1 MUL1 RNF26 JPT1 CDCA5 PUF60 SCO2 APEX1 MRPL36 TNFRSF1A WDR82 NXT1 PSMD3 BCAR1 THAP11 NOP53 IP6K1 COMMD5 PRCC DNTTIP1 FTSJ3 SRSF3
RTCB EIF4E2 SNRNP70 UBTF APEX2 THAP7 TRIB3 NDUFS2 UQCC3 SF3A1 SAP30BP CSTF1 IST1 CDC42EP4 CSNK1D PDXK NOP16 MRPL44 KAT8 SCYL1 CENPF CALM2 RRP36 TAF11 PHF23
FASTKD4 LSM10 EZHIP IGBP1 USP22 RPL36AL AURKA PSMG3 CCDC12 MAGEF1 TAF7 CD2BP2 MKI67 LDHA NSUN5 SURF6 PGRMC2 UBE2I BMP4 FBL ZNF574 PPP1R13L RHOG TRIM27 SS18L2
CDCA8 KRT10 MYEOV TRIP6 HJURP KPNA2 RPL18 CDC20 SDHAF2 SLC2A1 EDN2 MED6 PAF1 RRM2 SERTAD1 GPRC5A UBXN1 HNRNPF NUP62 C14orf119 SDHAF1 CCNE1 BLCAP C19orf81 CEBPB
AVPI1 KIF22 SOX12 MAPK1IP1L CDCA4 ADRM1 SMIM29 DNAJC9 RBM10 TACO1 CNOT9 AFG3L2 PMPCA CDT1 CKS2 CYBC1 RPL23 ATF4 TFIP11 SAP130 XPO1 POLA2 PRKRIP1 VPS25 OGFR
EMC6 DMAP1 SMG9 MCM6 USP7 DNAJC5 AAR2 PRMT2IP TANK SLC35A4 CCNB1 MVK KAT5 PRKD2 EIF4B STARD7 POLRMT DDB2 INTS5 MRPL16 PTBP1 MRPL58 JMJD4 PCIF1 PACSIN2
SRSF7 MRPL12 BYSL TRIR SRP68 FHL2 TRAPPC4 C1orf216 GNB1L ORMDL3 CIAO1 NASP CDC6 SPSB2 NR2F6 DDX24 C1orf198 UBE2J2 PROSER2 KIF2C MRPL10 MRPS17 HSPA1A SMTN DCTPP1
AKIRIN1 SMAD3 NXF1 GEMIN4 MAP1S CCNF AXIN1 FARSA GPN2 CBX4 MAGEA1 PDLIM4 ZCCHC3 SMARCB1 HSD17B4 HAUS8 PLK1 TARDBP FOSL2 HNRNPA0 SF3B4 ORAI1 MRPS18A ABT1 MFAP1
RPL34 DENR SNRPB STEAP3 SCAND1 ZNF593 RBM12 PFDN1 CCDC102A ASPHD2 ABCF1 TMEM177 RRP12 ARF1 SNW1 TRIM28 GSDMD MCRS1 PHAX LUZP1 HMOX2 XBP1 ARID5A CKAP5 MELK
DERPC RSL1D1 MRPL41 SNAPC2 TRPC4AP RBM5 GINS2 GPKOW CLTA PPIF EXOSC4 RBM42 PITPNB TOR1AIP2 STX5 DYNC1LI1 STIP1 CSK NCBP2AS2 NOL12 HIRIP3 TUBB2B TRIP10 TGFBI FDFT1
ERCC3 CEBPG TOP2A WBP1L TIMM22 AURKB CASP3 CHMP6 MRM2 EEF1AKMT4 IL18 ZFPL1 CHMP1A TSSC4 SNX21 POLR1D RNF216 GTF2IRD1 MOB2 CCDC32 NOB1 TRIM47 MRPL55 CHD4 LRRC47
TMEM11 DDX54 AEN KIFC1 PRPF4 TWNK SRSF1 IRF2BP2 EFNA4 TIPE1 PABPC1L TMEM223 HBP1 PHGDH PJA1 MAGEA3 C11orf68 WNT6 RRP1B BUB1B IRS1 CHKA CDCA3 MRPS11 GJD3
CDC34 CLK3 MOV10 TMEM37 GET4 EGLN2 ATP6V0D1 NINJ1 ZW10 ASB6 MGME1 ELOF1 CHTOP TBL3 IP6K2 NTHL1 VDAC3 MRPL20 GIT1 DDX17 KRT18 SPATC1L XPO6 CCNB2 KHDRBS1
DUS2 TRIAP1 PELP1 SPATA33 CTDSP1 BBC3 RAD51 JMJD6 TNFRSF12A PIP4P1 HNRNPDL ADIPOR2 RNF34 RING1 SNX8 RBM15B DYNLL2 SLC38A2 GTF3C2 ARID1A ARFGAP2 SNRPG TRIM16 ILKAP BOK
SYNPO MRM3 TRAPPC3 CBX2 PQBP1 POLR3D EIF2S1 MAPKAPK2 POLR2H GPAT4 TRAF4 TPST1 RAB8A RPUSD2 TNS3 TMEM97 RAP2B OGDH MRPS23 EFNA1 E4F1 IPO13 GEMIN7 MED19 CDK5RAP1
EXOSC2 YTHDF1 SLC1A4 RTF1 ESPL1 CLTC MALSU1 EZR POC1A ZNF579 JAGN1 LMCD1 CDC42EP3 PSRC1 SAMM50 FJX1 THAP4 RELA PSMG2 DAXX RBBP6 PRPF6 CCDC137 MED16 FAM20C
PNMA6A DLGAP5 CLDN4 CDK11A FOXJ2 NTMT1 RANGAP1 GNG5 DEPP1 ZNFX1 SIPA1 NR1H2 DOK1 SF3B3 TENT5B TARBP2 CARD10 FZD2 RAB32 ARPC5L SFSWAP PELO ARFGAP1 CARHSP1 NFKBIA
RTN4R CHMP1B SRSF5 TRAPPC12 PML PSMG4 DDIT4 SAFB2 SESN2 TIMM23 TOMM70 ZNF346 UBALD2 TRA2B RARA SOX4 TIMM10B CHAF1A RBM38 RHNO1 TUBA3C CPSF4 PKMYT1 CDPF1 MCM4
SPATA2 OVCA2 MTMR14 ZMYND19 FAM111A RGS3 TSPAN5 SNAP47 BRMS1L MIURF TPRA1 RSAD1 TM2D2 UBN1 TCF7L1 MSRB1 CDCA2 VCP WAC SNRPA1 HIF1AN ZC3H11A SERP1 RNF138 COA3
CNOT1 KLHDC8B NSDHL GID8 DVL2 NPPC RNASE7 MRPS9 NAIF1 CSE1L FZR1 EIF3L TPX2 HMGB2 HDAC7 TTF2 CXXC1 SPAG7 SFPQ PLCXD1 STK11 ADNP MAP3K11 CDIP1 ISCA2
PSMD7 PLAGL2 EHD1 PLK2 TNRC6B TP53RK YWHAH ECSIT ARL4C ACTR1A RBM23 KRT75 UBE2L3 MSX1 CHERP SIN3A CFAP20 CSRNP1 KIAA1671 PPP1R26 SELENOO CEP89 ERH DCUN1D5 DDX56
ATP6V1H ID3 POLDIP3 PES1 RAB35 POM121 NCAPD2 RAB24 SDHA KCTD14 RRP7A CITED2 APOLD1 NPLOC4 TSC22D1 ZFP64 SMARCD2 CHST10 DNAJB12 PAFAH1B2 PCNA SNX11 TRMT2A MRPL17 MPST
EIF6 MCL1 ZNF3 ZNF48 DAPK3 ESS2 RAB1A PMM1 DRC4 NUDT2 GGA3 FANCE XPC MCM7 USP9X RUNX1 RNF31 WDR46 PTRH2 RPL19 PPP2R5D SYNGR2 AP1G1 RASSF7 CSDC2
KDM1A KLC4 LYPLA2 CD70 NLRP2B EMC8 MRPL57 NOLC1 SF3A3 PLEKHF1 RABIF MRPL30 ELOVL5 RAB11FIP5 CHMP7 TNRC18 PIM3 WDR3 MICU1 YDJC PPP2R1B PLEKHO1 RNF8 ERAL1 MED8
BRF2 ARFIP2 NFRKB AMOTL1 COLEC12 BAK1 SPSB1 EPHB3 PARP2 WDR18 LRRC8A DDX23 TUSC1 RIOX1 MSMO1 DHX38 NOL9 SDF2L1 UBE2Z AMIGO2 TROAP MAT2A ZNHIT2 MRPL46 MAGEA12
HYAL2 SALL2 DHX8 MEN1 FAM32A FDXR LUC7L POLR3H MAGEA6 NFKB2 PLEKHG2 SLC19A1 APPBP2 ARL4D HNRNPU HEXIM1 PPM1G SLC52A2 TIMM44 L3MBTL2 SLC25A19 TXNDC11 WDR74 RBM8A DDX5
CNOT10 RHOF LRRC59 RPS4X ARHGEF40 PHLDB1 TSEN54 CTDP1 KCNN4 WIPI2 COMMD7 CSNK2A2 TXLNA DCTN5 CCNA2 FRMD8 SLBP CAPRIN1 NFKBIE ANP32B EIF2S2 MAP3K4 ANKRD52 GBA2 INTS9
MED22 CHD8 RRAGA PIAS1 NAT9 ANAPC7 TMEM185B CENPO NUDT16 PAQR4 PANK4 FAM120B PPME1 NONO TOM1 RBM14-RBM4 NME6 ZNF7 ZNF668 CDC25C AP1M1 RIPK1 YLPM1 FAM120C BIN3
EP400 TUBB EXT1 RNF40 MAGED4B ARL8A TBC1D10B JADE1 MADD LRSAM1 WRAP53 MRPL54 PIGBOS1 RETREG2 GSK3B DNAJC11 TEF MIEF2 BCL2L1 HSPBP1 PPP4R3A VAC14 CCAR2 MORF4L2 ATRIP
LUC7L3 N4BP1 FBXO42 UBAP1 NR1D1 EXOSC6 PHF5A UBE2O VPS18 SNRNP40 STAU1 PUS1 TBCC BTG2 RAB7A NUP214 PSEN1 TUBB2A VDAC2 ISG20L2 ARHGEF39 DTX2 CNOT11 METAP2 SREBF1
CTCF FOXD1 SRXN1 TMUB2 IMP4 SYNGR3 LSG1 FBXL15 ZSCAN29 INAFM2 PINX1 ACKR3 GATAD2B MPP2 ARMC7 LSM14B GNL3 BOLA1 DAGLB ZBTB45 CCDC22 CHAC1 NIT1 ASF1B MAST3

Set: BD-49-MD69_10uM
Dose=10uM, Cgp-60474, CDK2 Inhibitors;Protein Kinase C (PKC) Inhibitors;CDK1 Inhibitors targeting CDK1, CDK2 (Novartis, 644215)
Link: https://pubchem.ncbi.nlm.nih.gov/compound/644215
